Organism: Mus musculus
Source: Enrichr library RNAseq Automatic GEO Signatures Mouse
Set type: genes differentially expressed between conditions of a GEO RNA-seq study

Up-regulated or higher (250):
2510009E07Rik, 8030474K03Rik, Ablim2, Acaa2, Acp6, Acsm4, Acss1, Acvrl1, Aff1, AI464131, Alpl, Apoo-ps, Arpin, Asns, Ass1, Atox1, Atp1b1, Atp2a3, Atp2b2, Auh, Axin2, Baz2b, Bcat2, Boc, Bphl,
Btn2a2, Btnl7-ps, Cacna1h, Ccnd3, Ccng2, Ccs, Cdc42ep2, Cdh22, Cdk5r2, Cdx1, Cep55, Cimip2b, Clic1, Clk3, Clybl, Cmtm7, Cntn2, Cox4i2, Cox5a, Cox7c-ps1, Cphx1, Crtac1, Csad, Csrnp2, Cyp2s1,
Dclk2, Ddah2, Deptor, Dap3, Dmrt1, Dnah8, Dppa5a, Dynlt1b, Echdc2, Edc3, Eeig1, Elovl6, Elovl7, Emp1, Eomes, Ephx2, Esd, Exoc6b, Fam53b, Fam81a, Fank1, Fgf11, Foxo6, Fzd10, G3bp1,
Gabarapl2, Gjc1, Gm13889, Gm20775, Gm38317, Gm6158, Gmnn, Gmppa, Grb10, Grin2c, Gstz1, Gulo, Hal, Hexb, Hk1, Hrh3, Hsd17b11, Hsf2bp, Igdcc3, Impa2, Inhbb, Itm2b, Itpka, Jakmip1, Jam2,
Kcnh3, Kcnj12, Kcnq2, Kit, Klf4, Klk13, Kyat3, Lrch1, Lrrc34, Lrrn2, Lurap1l, Ly6g6e, Ly75, Mael, Mcf2, Mib2, Mllt10, Morc1, Mpc1, Mrps16, Mst1, Mag, Mxi1, Myh13, Mymx,
Myo1a, Myo1b, Myof, Nab2, Nanog, Ncoa6, Ndrg1, Ndrg2, Ndrg3, Ndufb4c, Ndufv2, Nfatc2ip, Nid1, Nkain4, Nptx2, Nrm, Nsmce1, Nt5e, Oaf, Ooep, Pbk, Pck2, Pde8a, Pde9a, Pdzd2,
Pecr, Pex6, Ggt1, Phf21a, Phgdh, Phyh, Plekhb2, Plekhg3, Plekhh1, Pnck, Polr3gl, Porcn, Pou2f3, Ppic, Ppm1j, Ppp1r14d, Ppp2r5a, Praf2, Pros1, Prph, Prrx2, Ptges, Ptgs1, Pttg1ip, Tns1,
Pygm, Rab29, Rapgef3, Rcn1, Rdm1, Rfx2, Rnaseh2b, Rnaset2a, Ror2, Rpl13, Rpl15-ps3, Rpl39l, Rps27a-ps3, Scd1, Scd2, Tdh, Sema5b, Sh3bp1, Slc12a6, Slc15a1, Slc27a3, Slc41a1, Slc44a1, Slc6a8, Slc75a1,
Slc9a5, Slco4a1, Smarcd3, Smim14, Smtnl2, Smug1, Snx1, Snx3, Sparc, Spint1, Ssbp4, St3gal4, Stag3, Steap3, Stmn3, Stom, Sun1, Tagln2, Tbx3, Tex14, Tfcp2l1, Tgfbi, Tgm2, Tle5, Tm7sf2,
Tmem181a, Tmem181b-ps, Tmem205, Tmem231, Tmem53, Trf, Tsc22d1, Tstd3, Tubb2b, Tyro3, Ubac2, Ube2t, Unc13b, Unc5a, Usp11, Usp46, Vat1, Vegfa, Vill, Wdr5, Xaf1, Zbtb32, Zcwpw1, Zfp59, Zyg11a

Down-regulated or lower (250):
Aadat, Aass, Abca1, Acta1, Acta2, Adamts1, Adgrl2, Adk, Aff3, Aim2, Amot, Ank2, Anxa3, App, Atp10a, B3gnt7, Baz1a, Bend3, Ca2, Casq2, Ccdc194, Ccdc40, Ccdc7b, Ccdc80, Ccn1,
Ccn2, Ccnd2, Cd109, Cd24a, Cd276, Cdh13, Cdh3, Cdk12, Cdk14, Celsr2, Cend1, Cflar, Chd7, Chst15, Clcn5, Cldn6, CN725425, Cnn2, Col1a1, Col4a5, Cphx1, Crlf1, Crmp1, Csnk2a1-ps3, Cyyr1,
Ddr1, Ddx3y, Dnmt3b, Dppa3, Dtna, Dtx4, Dusp4, Dusp5, Efhc2, Efnb2, Ehd2, Eif4g3, Elmo1, Enpp3, Epha1, Epha4, Esrp1, Etl4, Fam131b, Fam3c, Fat1, Faxc, Fgf18, Fgfr2, Fhl2,
Fmr1nb, Fndc3c1, Foxi3, Foxp1, Frem2, Gadd45a, Gja1, Gli3, Glipr2, Gm10780, GM11237, Gm17131, Gm17132, Gm28635, Gm3052, Gm3724, Gm42669, Gm43540, Gm5124, Gm6166, Gm8319, Gna14, Gng3, Grhl2, H13,
Has2, Hipk2, Hs6st2, Igsf10, Il33, Impact, Ina, Insm1, Jade1, Jag2, Jakmip2, Kcnj3, Kif1a, Kif5c, Klf6, Klhl13, Kpnb1, Lef1, Lefty1, Lemd1, Lrp2, Lrrk1, Lrrk2, Mageb16, Mageb16-ps2,
Magohb, Mak16, Maml2, Map6, Map7d3, Med1, Mfap3l, Mid1, Mllt6, Mpdz, Mrpl45, Mycn, Myef2, Myh6, Myl9, Myo3b, Myo5a, Myrf, Nav2, Nlrp9c, Nnat, Nr0b1, Nrp2, Nxf3, P3h2,
Palld, Patj, Pax6, Pcdh18, Pcnx2, Peg10, Phc1, Phldb2, Pip4k2b, Pkdcc, Plagl1, Plekhg1, Plxna4, Pnma5, Prag1, Prickle1, Ptch1, Ptger4, Ptprg, Qser1, Rarg, Rasef, Reg2, Rims1, Rlim,
Rragd, Rxrg, Sack1h, Samd5, Sdc3, Sema3e, Sema6a, Setbp1, Setd7, Sfrp2, Sp5, Sgo2b, Sh3bgrl, Skil, Slc25a40, Slc27a2, Slit3, Sms-ps, Sorbs2, Sp6, Spata13, Spcs3, Specc1, Spen, Spink1,
Spn, Spta1, Stmn2, Ston2, Stxbp6, Sulf1, Synpo2l, Syt11, Tagln, Tbx19, Tcf7, Tcf7l1, Tenm4, Tes, Timp3, Tktl2, Tle4, Tmem125, Tmem54, Tmem72, Tmprss5, Tns3, Tpm1, Trh, Tril,
Trim2, Trim36, Trim67, Ttbk1, Ttn, Tub, Uba1y, Ube2l6, Unc80, Usp26, Usp9y, Uty, Vgf, Vrtn, Wt1, Xlr3a, Xlr3b, Zfp532, Zfp697, Zfp703, Zfp869, Zfpm2, Zic2, Zic5, Sp2

Gene list: Tcf Regardless Effective Trilineage GSE101898 3
Study: GSE101898
